CPC013 PC3 24H-BRD-K46171503-10.0
Homo sapiens, Enrichr library LINCS L1000 Chem Pert

Set type: genes differentially expressed after treatment with a drug or compound
Resource: https://clue.io/

Up-regulated or higher (95):
ITGA6, L1CAM, ITGB3BP, ZNF79, SCYL3, DUSP6, SHTN1, SLCO5A1, ICAM2, LILRB3, ZNHIT6, ACAA2, HAVCR1, PWP1, PHKA1, NRXN2, ERBB3, ACTL8, ZNF83, EIF4E, ITGB1BP1, ABCA1, NBR1, CEP104, GPR137,
ABAT, ARHGDIA, IRF5, MEIS3P1, ARF4, FOXM1, PPFIBP2, HSPB3, ARID4B, HESX1, TCEAL4, ATXN10, USP6NL, IGF1R, ASCL1, MAP2K2, COL6A3, C2CD5, ATP2B1, TBC1D1, SERPINA6, NMT1, PIGF, KIF17, DKFZP434A062,
BCL7A, ITGA2B, OSBPL7, EFNB2, LAMP5, WSB2, MLEC, P2RY14, CCND2, IGHM, PPIA, NCR3, YRDC, UBR7, RBCK1, EXT1, DHRS7, IL12A, SYNRG, ATOSB, ITGA5, CCL2, PPP2R5B, NCK1, KCNJ1,
MTMR7, ZNF783, WNT7A, INO80B, DTNA, GPATCH8, JPT2, P2RY2, IGHA1, ATP5PO, HTR5A, GAA, BAIAP2, IDUA, PSORS1C2, CLIP1, IDH3A, AAGAB, ITPR1, ZNHIT2

Down-regulated or lower (78):
ABCC6, ABCC8, ABHD6, ABR, ADAMTS2, ADCK2, AKR1C1, ALDOA, AMZ2, AP1M2, ARHGAP35, ARMC9, ASMT, ASPH, ASXL2, ATOX1, ATRX, ATXN7L1, BTC, CASP10, CCL18, CD1B, CDADC1, CDH2, CDK16,
CHD3, CHIC2, CLDN18, CLEC1B, CLOCK, CTSB, CUL9, DCUN1D4, DENR, DERA, DHRS2, DMAC2, DNAJC4, DNASE1L1, DPT, DPYD, DSP, EHD1, ELK4, ELOC, ELSPBP1, FAM120A, FASTKD1, FGF14, FOXG1,
FPR3, FZD1, GM2A, GORASP2, GOSR1, HCG4, HCG4B, HNRNPH2, IKBKE, IMPDH1, KLK8, MELK, NALF2, PRB1, PRDX6, PSMC6, RAB11B, SLC25A16, SMARCA4, SZRD1, TMCO1, TRPM3, TXN, VCAN, ZSCAN18,
ZSCAN2, ZSCAN5A, ZSWIM1
